Organism: Homo sapiens
Source: Harmonizome dataset CMAP Signatures of Differentially Expressed Genes for Small Molecules
Set type: small molecule perturbation
Association: gene-small molecule associations by differential expression of gene following small molecule perturbation
Measurement: gene expression by microarray

Increased expression (100):
AFDN, AKR1C1, ARC, ATF3, ATP2B4, ATP7A, BHLHE40, BIRC3, CCNL1, CES1, COA1, CYP1A1, DDIT3, DDIT4, DNAJB9, DSCAM, DUSP1, EFNA1, EGR1, ERG28, FGFR3, FOS, FOSL1, FOXO3, FZD7,
GAD2, GADD45A, GEM, H2BC11, H3C2, H4C4, HERPUD1, HMOX1, ICAM1, IER2, IFIT1, IFT38, IGFBP5, ING4, INSIG1, JUN, KDM2A, KLF10, KLF2, KLF6, KLHL22, KLHL24, LPIN1, LRRC14, MAFF,
MARK4, MED15, MEFV, MT1F, MT1H, MT1HL1, MT1X, MT2A, MVD, NCOR2, NEURL1, NR4A2, OASL, PCDHB3, PHF24, PHLDA1, PLEKHG6, PMAIP1, POFUT1, PPP1R15A, PRB1, PRDM9, RCAN1, RGS12, RND1,
RNF19B, RUFY3, SALL2, SAP30, SLC30A1, SLC38A7, SLC7A11, SOX9, SULT1B1, TLE4, TMEM63A, TMPRSS4, TNFAIP3, TOP3B, TRIB3, TRIM2, TSPAN9, TUBGCP3, TXNIP, UBA7, ZBTB43, ZFP36, ZNF165, ZNF440, ZNF589

Decreased expression (100):
ARID3A, RRS1, SKA1, SLC25A28, NIP7, ERCC6L, KCNN4, MORC3, DDX31, CCDC25, DOLK, ANAPC15, SMARCB1, COCH, STEEP1, SCYL2, TRAPPC13, RRP1, SYNJ2BP, KCNMB3, KCNMB4, JADE3, PPIP5K2, AP1S1, KATNBL1,
NAA38, TRIM25, RPUSD2, CWF19L1, NMB, CARD8, MAGEF1, CAPG, KIF23, HMGB3P1, ERN2, RHPN1-AS1, ZNF787, LGR4, SLC9A2, MCRS1, LOC202181, SULT2B1, ZNF816, MAGEH1, MRPL44, TCTN1, ITPRID2, STBD1, PTCD2,
KCTD20, WDR18, TMEM134, LYPD1, CLDND1, ARHGAP45, MFHAS1, PLD3, TAF12, HOMER2, LMNB1, SMAD5, TFRC, SNUPN, SLC35A5, BATF, YEATS4, C9orf40, GLB1L2, CEP85, BSG, NSD1, CHRNA5, POLR3B, NT5C,
FCHSD2, SLC46A3, LOC730101, TEAD4, FANCC, TMEM185B, ENC1, BAX, PP14571, EXO1, KMT5A, SCAMP4, SEH1L, RIBC2, CDR2L, AP3M2, PRMT7, WDCP, MANBA, MACROH2A2, SMU1, TIMM50, LAMA3, ABCC4, GLI3

Set: mefloquine-6205
